Organism: Homo sapiens
Source: Harmonizome dataset LINCS L1000 CMAP Signatures of Differentially Expressed Genes for Small Molecules
Set type: small molecule perturbation
Association: gene-small molecule associations by differential expression of gene following small molecule perturbation
Measurement: gene expression by L1000 assay

Increased expression (75):
GNAS EIF5A JUN RGS4 HMGCS1 H2BC12L H4C8 EGR3 GADD45A PEG3 SERPINB2 JUNB CDH11 H2BC9 H1-2 SCG2 ATF3 CNPY3 G0S2 ADM H2BC6 ISL1 KRT8 RAD23B MCL1
CDKN2A TRPS1 H2BC12 EGR1 FOS RGS2 TFF1 H2BC5 ZNF331 H2AC6 AREG 1060P11.3 TFPI2 IRS1 IL6 LCN2 APOLD1 HP CCN1 GADD45B ENC1 ETS1 TIPARP CYBA SULF1
TNFRSF12A FOSB LPXN DDAH1 THBS2 PRKCI HGF H2BC7 PHLDA1 BLNK MYH10 NR4A3 PPP1R15A NR4A1 ID4 GEM CA1 PMAIP1 NR4A2 PHLDA2 IGFBP5 CAP2 IER2 ZBTB35 TXNL4B

Decreased expression (37):
BEX3 ENTREP3 RFX5 PRKAR2B CAST NDRG2 TNFSF10 LPGAT1 HSPA8 GEMIN4 TBC1D4 FABP4 B4GALT5 DIXDC1 FABP5 SUSD5 SRPX APOD QPCT MCAM PGAM1 SPTBN1 LBR CDC42 HSD17B11
HOXB7 PWP1 LAPTM4B FSTL1 TLCD3A SPARC HSPA1A KEAP1 STOM PRDX4 IDO1 WSB2

Set: BRD-A62184259_-666_A375_6.0_h_10.0_um
